CPC005 PC3 24H-quinacrine dihydrochloride dihydrate-10.0
Homo sapiens, Enrichr library LINCS L1000 Chem Pert

Set type: genes differentially expressed after treatment with a drug or compound
Resource: https://clue.io/

Up-regulated or higher (166):
PRRC2C, CAPN1, BFSP2, ADAM11, KIF5C, KAZN, DPT, IL22RA1, CACTIN, GADD45B, AHI1, TM9SF2, THAP12, LMX1B, GADD45A, NR1H2, ANGPTL2, ITGB4, BAG5, PRAMEF12, KLHL26, CCKBR, HINT1, TMEM97, CLCN4,
TWF2, CASP6, AICDA, GRM1, CTC1, EDEM3, DNAH3, LINC01587, ADCK2, MAPKAPK2, BLCAP, TAOK1, MYC, CA5BP1, DNAAF11, KRT18, NRXN3, FUT9, NPTX1, PAGR1, ANO1, APOE, PTPN21, HHLA1, CD36,
RMC1, LRPAP1, HSPA13, CMAS, AP1S2, SPTAN1, GLUD1, CIAO3, TUBB6, DHRS12, DR1, ITPR1, PRAMEF11, DCAF11, POU3F2, RNF24, BET1, COPS8, GNAI3, SGF29, COPS7B, GTF2E2, C11orf71, COLQ, CCDC59,
DACT1, TBC1D9B, HIGD1B, DBH, PDE4DIP, GNAI2, COCH, ELK1, TBC1D31, PPWD1, AKR7A2, CCNA2, POU5F1P4, DLAT, DNAJC24, C2orf72, CTRL, PRCP, PCK2, PTPRF, DMPK, EGFR, ADCY2, ATP2B3, ZNF91,
RAD50, DDAH1, ASPH, KDM3A, DMXL2, PTPRA, BCAT2, ZZEF1, GPER1, ATG12, BMP15, SNX6, CD6, CYP4B1, NRL, CACNA1D, FBXO9, ARL2BP, ABCF2, RAB3GAP2, CD3E, AKAP13, HLA-DQB1, ARG2, C6orf62,
ZNF451, P4HA2, ARID4A, ATXN1, PXN, OGFRL1, TRIM23, NPTN, GGA2, AK2, NFKBIA, GRM5, EFHD1, CDH6, C2CD2L, ZMIZ1, ASAP1, KRT10, GULP1, CDC42, NPM1, ICAM3, IL16, CCDC30, NR3C1,
DLEU2, C2orf68, NPR2, DNAJB2, PLCB3, REX1BD, CDC45, MPIG6B, AKAP8, ARL4D, EFR3B, MEAK7, GCFC2, MFNG, ANO2, SEC61A2

Down-regulated or lower (162):
DPM1, CACNA1I, ARPP19, CHD3, GNAI1, ASMT, FOXN1, CLN3, TRAPPC6A, TMEM258, ELF4, CACNA1A, RRN3, SMYD3, ARRB2, CAPRIN2, CBS, CHRNG, MPP3, GPD2, INTS15, GRIN1, ANGPT2, ASF1A, CLN8,
FBXO11, P2RY13, BPI, ELK4, TMEM223, ACTL7A, ZMYM2, HACD3, LAG3, BCL2L10, ACOX1, AASDHPPT, ATXN7L1, NUP133, PPP1R13B, BAIAP2, PPP2R5D, ITSN1, PSMA5, ASGR2, IFNA2, CCL18, CLTB, KNG1, ANKRD12,
DBP, AURKA, EMSY, FLJ21369, JUN, MTCL1, GRAMD1B, AMIGO2, ZW10, FN1, RASA1, COL9A3, CSPG5, CYP1A1, ACSBG1, AQP5, EPHA3, STRN3, ATP5MG, FERMT2, COPS2, ASB4, DDX6, HR44, INTS3,
FXYD7, GTF2A2, CAV1, ARHGDIA, APEH, AGPAT1, PPP1R14B, PIN1, CENPM, CHRNA5, EHMT1, KLF1, CAPN6, KIF14, GPR161, CARHSP1, ASAP3, AMH, FNDC3A, EPO, INO80B, BIRC5, ABO, ABHD2, CFP,
HINT1, DLEC1, YJU2, DCAF6, MOG, ATF6, SCRN1, DSP, SH3BP5, SNHG20, STUB1, APAF1, CCL7, RIGI, ACADL, DICER1, ATF1, CARD10, DVL2, SEC63, DNASE2, CDC42BPA, RPP38, STXBP2, NRAS,
GNB1L, AAGAB, CLDN7, CHL1, CDK7, HADH, DUSP10, CXCR6, EFNA4, HS6ST1, ATP6V1D, CLOCK, ANXA2P3, RETREG2, CETN3, APOC2, OSBPL7, SLCO5A1, COASY, CARTPT, FOLR2, RUVBL1, APEX1, NNT, ARL2BP,
CBLB, CD27, CHN2, NPRL2, NUSAP1, EVA1B, HNRNPH3, ATP4A, CD81, BBIP1, AOX1, CTRB2
